Organism: Homo sapiens
Source: Enrichr library LINCS L1000 Chem Pert
Set type: genes differentially expressed after treatment with a drug or compound
Resource: https://clue.io/

Up-regulated or higher (19):
- ULK2 (unc-51 like autophagy activating kinase 2)
- ARHGAP22 (Rho GTPase activating protein 22)
- GYS1 (glycogen synthase 1)
- CROCCP3 (CROCC pseudogene 3)
- PRY (PTPN13 like Y-linked)
- PLS1 (plastin 1)
- WASHC3 (WASH complex subunit 3)
- DLGAP2 (DLG associated protein 2)
- CCDC144A (coiled-coil domain containing 144A)
- AAGAB (alpha and gamma adaptin binding protein)
- AURKA (aurora kinase A)
- BRCA1 (BRCA1 DNA repair associated)
- ARHGAP19 (Rho GTPase activating protein 19)
- CCND2 (cyclin D2)
- SPINK2 (serine peptidase inhibitor Kazal type 2)
- ITIH3 (inter-alpha-trypsin inhibitor heavy chain 3)
- CRB1 (crumbs cell polarity complex component 1)
- KBTBD11 (kelch repeat and BTB domain containing 11)
- ANXA2P2 (annexin A2 pseudogene 2)

Down-regulated or lower (30):
DDX27, CASP3, CALU, CLCN7, DPT, CCDC106, CCDC25, TAF4, IL1R1, DLEC1, CCHCR1, FRZB, CMAS, NAXD, KLHL26, RBM15B, BMP7, APOC4, NUP133, LRRC14, CSTF1, ADRB2, ADSS2, HMBS, HLTF,
ADAM5, DSG2, NUP93, AVEN, RETREG2

Gene set: CPC019 VCAP 24H-BRD-K74840245-10.0
